Organism: Homo sapiens
Source: Enrichr library LINCS L1000 Chem Pert
Set type: genes differentially expressed after treatment with a drug or compound
Resource: https://clue.io/

Up-regulated or higher (90):
- ACSL1 (acyl-CoA synthetase long chain family member 1)
- AHSA1 (activator of HSP90 ATPase activity 1)
- APOOL (apolipoprotein O like)
- ATP6V1A (ATPase H+ transporting V1 subunit A)
- AUTS2 (activator of transcription and developmental regulator AUTS2)
- BAG3 (BAG cochaperone 3)
- BDH2 (3-hydroxybutyrate dehydrogenase 2)
- BEX3 (brain expressed X-linked 3)
- BRD8 (bromodomain containing 8)
- CCDC28A (coiled-coil domain containing 28A)
- CCNG1 (cyclin G1)
- CD163 (CD163 molecule)
- CGA (glycoprotein hormones, alpha polypeptide)
- CHORDC1 (cysteine and histidine rich domain containing 1)
- COBL (cordon-bleu WH2 repeat protein)
- CPVL (carboxypeptidase vitellogenic like)
- CRYZ (crystallin zeta)
- CTSG (cathepsin G)
- DKK1 (dickkopf Wnt signaling pathway inhibitor 1)
- DNAJB1 (DnaJ heat shock protein family (Hsp40) member B1)
- EGF (epidermal growth factor)
- EGFR (epidermal growth factor receptor)
- EIF2S3 (eukaryotic translation initiation factor 2 subunit gamma)
- EIF4A2 (eukaryotic translation initiation factor 4A2)
- EIF4B (eukaryotic translation initiation factor 4B)
- ELANE (elastase, neutrophil expressed)
- ERO1A (endoplasmic reticulum oxidoreductase 1 alpha)
- FAM13A (family with sequence similarity 13 member A)
- FNBP1 (formin binding protein 1)
- FXR1 (FMR1 autosomal homolog 1)
- GABARAPL1 (GABA type A receptor associated protein like 1)
- GALNT7 (polypeptide N-acetylgalactosaminyltransferase 7)
- GOLGB1 (golgin B1)
- GRB10 (growth factor receptor bound protein 10)
- HMGCS2 (3-hydroxy-3-methylglutaryl-CoA synthase 2)
- HMOX1 (heme oxygenase 1)
- HSP90AB1 (heat shock protein 90 alpha family class B member 1)
- HSPA1A (heat shock protein family A (Hsp70) member 1A)
- HSPA6 (heat shock protein family A (Hsp70) member 6)
- HSPA8 (heat shock protein family A (Hsp70) member 8)
- HSPB8 (heat shock protein family B (small) member 8)
- HSPD1 (heat shock protein family D (Hsp60) member 1)
- HSPE1 (heat shock protein family E (Hsp10) member 1)
- HSPH1 (heat shock protein family H (Hsp110) member 1)
- IGF2BP3 (insulin like growth factor 2 mRNA binding protein 3)
- INSR (insulin receptor)
- IRS2 (insulin receptor substrate 2)
- JMJD6 (jumonji domain containing 6, arginine demethylase and lysine hydroxylase)
- KIF14 (kinesin family member 14)
- KIF20A (kinesin family member 20A)
- LAMC1 (laminin subunit gamma 1)
- LCN2 (lipocalin 2)
- LEF1 (lymphoid enhancer binding factor 1)
- LOC100506168
- LTA4H (leukotriene A4 hydrolase)
- MACROH2A1 (macroH2A.1 histone)
- MBNL2 (muscleblind like splicing regulator 2)
- MECOM (MDS1 and EVI1 complex locus)
- N4BP2L2 (NEDD4 binding protein 2 like 2)
- NEAT1 (nuclear paraspeckle assembly transcript 1)
- NUDT9 (nudix hydrolase 9)
- OGDHL (oxoglutarate dehydrogenase L)
- PCCA (propionyl-CoA carboxylase subunit alpha)
- PDZK1 (PDZ domain containing 1)
- PLBD1 (phospholipase B domain containing 1)
- PNISR (PNN interacting serine and arginine rich protein)
- PNPLA4 (patatin like domain 4, phospholipase and triacylglycerol lipase)
- PPID (peptidylprolyl isomerase D)
- PRUNE2 (prune homolog 2 with BCH domain)
- PSMD10 (proteasome 26S subunit, non-ATPase 10)
- QPRT (quinolinate phosphoribosyltransferase)
- RANBP2 (RAN binding protein 2)
- RCN1 (reticulocalbin 1)
- RHOBTB3 (Rho related BTB domain containing 3)
- RNASE6 (ribonuclease A family member 6)
- S100P (S100 calcium binding protein P)
- SAT1 (spermidine/spermine N1-acetyltransferase 1)
- SCARB2 (scavenger receptor class B member 2)
- SCGB1D2 (secretoglobin family 1D member 2)
- SPRY2 (sprouty RTK signaling antagonist 2)
- ST13 (ST13 Hsp70 interacting protein)
- TBC1D8 (TBC1 domain family member 8)
- TPBG (trophoblast glycoprotein)
- UBB (ubiquitin B)
- UQCRB (ubiquinol-cytochrome c reductase binding protein)
- WSB1 (WD repeat and SOCS box containing 1)
- ZKSCAN1 (zinc finger with KRAB and SCAN domains 1)
- ZNF451 (zinc finger protein 451)
- ZNF91 (zinc finger protein 91)
- ZSCAN31 (zinc finger and SCAN domain containing 31)

Down-regulated or lower (108):
- ADAM28 (ADAM metallopeptidase domain 28)
- AEBP1 (AE binding protein 1)
- AMDHD2 (amidohydrolase domain containing 2)
- AMIGO2 (adhesion molecule with Ig like domain 2)
- ASNS (asparagine synthetase (glutamine-hydrolyzing))
- ATF3 (activating transcription factor 3)
- BGN (biglycan)
- CA4 (carbonic anhydrase 4)
- CCL2 (C-C motif chemokine ligand 2)
- CCN2 (cellular communication network factor 2)
- CCNE2 (cyclin E2)
- CDC25A (cell division cycle 25A)
- CDC45 (cell division cycle 45)
- CHIC2 (cysteine rich hydrophobic domain 2)
- CLTB (clathrin light chain B)
- COL14A1 (collagen type XIV alpha 1 chain)
- COMP (cartilage oligomeric matrix protein)
- CPA3 (carboxypeptidase A3)
- CRIP1 (cysteine rich protein 1)
- CRIP2 (cysteine rich protein 2)
- CSRP1 (cysteine and glycine rich protein 1)
- CSTA (cystatin A)
- DACT1 (dishevelled binding antagonist of beta catenin 1)
- DCTPP1 (dCTP pyrophosphatase 1)
- DHFR (dihydrofolate reductase)
- DSCC1 (DNA replication and sister chromatid cohesion 1)
- EIF4EBP1 (eukaryotic translation initiation factor 4E binding protein 1)
- EMP1 (epithelial membrane protein 1)
- FABP5 (fatty acid binding protein 5)
- FAS (Fas cell surface death receptor)
- FKBP11 (FKBP prolyl isomerase 11)
- FOS (Fos proto-oncogene, AP-1 transcription factor subunit)
- FOSB (FosB proto-oncogene, AP-1 transcription factor subunit)
- FOXG1 (forkhead box G1)
- FRZB (frizzled related protein)
- FXYD6 (FXYD domain containing ion transport regulator 6)
- GINS2 (GINS complex subunit 2)
- GNAI1 (G protein subunit alpha i1)
- GPM6A (glycoprotein M6A)
- GPM6B (glycoprotein M6B)
- HAT1 (histone acetyltransferase 1)
- ID3 (inhibitor of DNA binding 3)
- IER3 (immediate early response 3)
- IKBKE (inhibitor of nuclear factor kappa B kinase subunit epsilon)
- IL32 (interleukin 32)
- INHBA (inhibin subunit beta A)
- JAG1 (jagged canonical Notch ligand 1)
- JUN (Jun proto-oncogene, AP-1 transcription factor subunit)
- JUNB (JunB proto-oncogene, AP-1 transcription factor subunit)
- KLF4 (KLF transcription factor 4)
- KRT14 (keratin 14)
- KRT16 (keratin 16)
- KRT17 (keratin 17)
- KRT5 (keratin 5)
- KRT6A (keratin 6A)
- KRT6B (keratin 6B)
- KRT81 (keratin 81)
- LDLRAD4 (low density lipoprotein receptor class A domain containing 4)
- LMCD1 (LIM and cysteine rich domains 1)
- LMNA (lamin A/C)
- LRP8 (LDL receptor related protein 8)
- MCM4 (minichromosome maintenance complex component 4)
- MELK (maternal embryonic leucine zipper kinase)
- MMD (monocyte to macrophage differentiation associated)
- MT1H (metallothionein 1H)
- MT1X (metallothionein 1X)
- MT2A (metallothionein 2A)
- MYBL1 (MYB proto-oncogene like 1)
- MYBL2 (MYB proto-oncogene like 2)
- NCAM1 (neural cell adhesion molecule 1)
- NFKBIA (NFKB inhibitor alpha)
- NQO1 (NAD(P)H quinone dehydrogenase 1)
- NREP (neuronal regeneration related protein)
- NT5DC2 (5'-nucleotidase domain containing 2)
- NXT1 (nuclear transport factor 2 like export factor 1)
- PDGFRA (platelet derived growth factor receptor alpha)
- PNP (purine nucleoside phosphorylase)
- PRKCD (protein kinase C delta)
- PTGDS (prostaglandin D2 synthase)
- PXMP2 (peroxisomal membrane protein 2)
- PYCR1 (pyrroline-5-carboxylate reductase 1)
- RGS13 (regulator of G protein signaling 13)
- ROBO1 (roundabout guidance receptor 1)
- S100A11 (S100 calcium binding protein A11)
- S100A7 (S100 calcium binding protein A7)
- SCARB1 (scavenger receptor class B member 1)
- SCN3A (sodium voltage-gated channel alpha subunit 3)
- SDC1 (syndecan 1)
- SEMA3C (semaphorin 3C)
- SERPINB3 (serpin family B member 3)
- SERPINE1 (serpin family E member 1)
- SFN (stratifin)
- SFRP4 (secreted frizzled related protein 4)
- SLC24A3 (solute carrier family 24 member 3)
- SLC39A14 (solute carrier family 39 member 14)
- SLC5A6 (solute carrier family 5 member 6)
- SMAD7 (SMAD family member 7)
- SPON1 (spondin 1)
- STC1 (stanniocalcin 1)
- SULF1 (sulfatase 1)
- TAGLN (transgelin)
- TGFBI (transforming growth factor beta induced)
- TMEM100 (transmembrane protein 100)
- TPSAB1 (tryptase alpha/beta 1)
- TPSB2 (tryptase beta 2)
- TUBA4A (tubulin alpha 4a)
- WIF1 (Wnt inhibitory factor 1)
- ZFP36L2 (ZFP36 like 2 zinc finger CCCH-type)

Gene list: LJP006 SKBR3 24H-radicicol-0.37
